Mouse kidney 6 months vs 14 months GSE15129 aging:320
Mus musculus, Enrichr library Aging Perturbations from GEO

Study: GSE15129
Set type: genes differentially expressed between older and younger samples
Resource: http://www.ncbi.nlm.nih.gov/geo/

Up-regulated or higher (376):
3930401B19Rik, Aamp, Abca3, Abcc4, Abcg2, Abhd14b, Acaa1b, Acaa2, Acadvl, Aco2, Acsl5, Actb, Actg1, Actn4, Actr3, Acy3, Adipoq, Agpat2, Ahcyl1, AI314604, AI605517, Ak4, Alad, Alb, Aldh1a1,
Aldh9a1, Aldoa, Amfr, Anapc5, Dao, Apoc1, Apoe, Por, Arhgdia, Asl, Ass1, Atp5f1a, Atp5f1b, Atp5mf, Atp5pb, Atp5pd, Atp5po, Atp6v0c, Atp6v0d1, Atp6v1f, AY036118, BC089597, BC094435, Bicc1, Bnip3,
C1qtnf12, C3, Ca3, Calr, Cat, Cav1, Cavin2, Ccnd1, Ccnl1, Cd164, Cd52, Cd74, Cda, Cdh1, Cdhr5, Cdkl1, Cdo1, Cebpa, Cfd, Chchd10, Chdh, Ciao2a, Cidea, Ckb, Clcnkb,
Cldn12, Clk1, Clta, Coq7, Cox5a, Cox7a1, Cox8b, Cpt1a, Cs, Csde1, Csrp2, Ctbp1, Ctdsp1, Ctdsp2, Ctnna1, Ctsd, Ctsz, Cubn, Cyp2a5, Cyp2d12, Cyp2e1, Cyp4a10, Cyp4a12a, Cyp4b1, Dazap2,
Dbp, Dcaf11, Dcxr, Ddt, Ddx3x, Ddx5, Decr1, Decr2, Dgat2, Dgcr2, Dnase1, Dusp1, Dusp6, Dvl1, Dynll2, Eef1b2, Eef1g, Egr1, Ei24, Eif1, Eif2s3x, Eif3f, Hlf, Erdr1x, Etfa,
Etfb, Evi5, Ezr, Fabp3, Fabp4, Fah, Fam81a, Fasn, Fh1, Fnta, Fut9, Gcdh, Gclc, Gclm, Gcsh, Gjb2, Gk, Glrx5, Gm10269, Gm11702, Gm12191, Gm13363, GM19558, Gm19579, Gm3150,
GM3601, Gm5526, Gm8615, Gng5, Gns, Gpi1, Gpx1, Grina, Gsn, Gstk1, Gstp1, Gstt2, H2-Aa, H2-Eb1, H3f5, Hadha, Hadhb, Hao2, Hdc, Hexb, Hint2, Hmgn2-ps1, Hnf4a, Hnrnpk, Hpd,
Hpn, Hsd17b4, Id2, Idh1, Idh3b, Idh3g, Ier3, Ifi27, Ifi27l2a, Igfbp4, Igh-VJ558, Ighg, Ighg1, Igkv6-23, Igkv8-30, Itga6, Itm2b, Jchain, Jtb, Klk1, Lamtor5, Ldhd, Lgals1, Lims2, LOC100503721,
Lpl, Lrrc58, Lyz1, Lyz2, Malat1, Marchf6, Mela, Mgat4b, Mgll, Mgst1, Mia2, Miox, Mpc2, Mpv17l, Mrps34, Mtch1, Mthfd1, Mtx1, Nat8, Ndufa10, Ndufa2, Ndufa6, Ndufa8, Ndufa9, Ndufb10,
Ndufb5, Ndufs2, Ndufs3, Ndufv1, Ndufv2, Neat1, Nherf1, Nit2, Nsfl1c, Nuak2, Nudt19, Oaz1, Ogdh, P4hb, Pacsin2, Pah, Papss1, Papss2, Pde3b, Pebp1, Pfn1, Pgam1, Phb2, Phldb2, Picalm,
Pigr, Pink1, Pipox, Pkm, Plekhb1, Plin2, Plin4, Plscr2, Pnpla2, Ppara, Prodh, Prom1, Prpf8, Psma4, Psmc3, Ptgr3, Pth1r, Ptma, Ptprf, Pvalb, Pxmp2, Tns1, Qdpr, Rab3ip, Rabac1,
Rbm3, Retn, Retsat, Rhbg, Rhob, Rida, Rnaset2a, Rnf145, Rnf181, Romo1, Rpl10, Rpl14, Rpl19, Rpl37rt, Rpl38, Rpl39, Rpl7a, Rps10, Rps20, Rps24, Rps26, Rps27l, Rps28, Rps29, Rps6-ps4,
Rsrp1, Samm50, Cd36, Scd1, Sdhb, Sdhc, Selenbp1, Selenow, Sfxn1, Slc12a3, Slc13a3, Slc16a2, Slc22a23, Slc22a8, Slc25a10, Slc25a11, Slc25a4, Slc26a4, Slc27a2, Slc30a9, Slc34a1, Slc47a1, Slc60a2-ps1, Slc6a18, Slc7a9,
Snord47, Snrpe, Sod2, Sod3, Spint2, Srebf1, Srrm2, Ssr3, Stard7, Stmp1, Sucla2, Suclg1, Suclg2, Susd2, Taldo1, Tfb2m, Thrsp, Tle5, Tmbim6, Tmem174, Tmem37, Tmem52b, Tmsb10, Tmsb4x, Tmt1b,
Tomm6, Tpi1, Tprkb, Tpt1, Tuba1b, Ubc, Ube2v1, Uck1, Ucp1, Ugt1a10, Umod, Uqcrc1, Uqcrc2, Urod, Vcp, Vdac2, Vdac3, Vim, Wfdc2, Wnk1, Wnk4, Xist, Xpnpep1, Xylb, Ywhae,
Ywhaq

Down-regulated or lower (224):
Aadat, Acads, Acnat2, Acot2, Acsm1, Acsm2, Akr1a1, Akr1c21, Akr7a5, Alkbh5, Apom, Apoo, Aqp1, Aqp2, Arl3, Aspa, Atp5f1d, Atp5f1e, Atp5mc1, Atp5mk, Atp5pf, Atp6ap2, B2m, Bdh1, Bsg,
Ca2, Cacybp, Cd24a, Cd81, Cdc50b, Cdh16, Ces1f, Chchd2, Cldn10, Cldn2, Cldn8, Cox6b1, Cox7c, Coxfa4, Cryab, Cth, Cyba, Cyp24a1, Cyp2d26, Cyp4a14, Defb1, Dhrs4, Dnaja1, E430024C06RIK, Eci3,
Eef2, Ehhadh, Eif4a2, Emcn, Ero1a, F13b, Fau, Fbln5, Fbp1, Fth1, Fxyd2, Fxyd4, G6pc1, Gabarapl1, Gas2, Gatd3a, Gatm, Gc, Ghitm, Ghr, Glyat, Gm10268, Gm10335, Gm10709, Gm12481,
GM19420, Gm2710, Gm3579, Gm4076, Gm5805, Gm6402, Gm6788, Gm8225, Gpm6a, Gpx3, Gsta1, Gstm1, Guca2b, H1f2, H2ac18, H2bc13, H2bc4, H4c3, Hacl1, Hadh, Hba-a2, Hbb-b1, Hebp1, Herpud1, Hint1,
Hsd11b1, Hsd3b4, Hsp90aa1, Hsp90ab1, Hsp90b1, Hspa1b, Hspa5, Hspb1, Hspe1, Hsph1, Htra1, Igfbp1, Iscu, Kap, Kcnj16, Klhl9, Klk1b9, Lactb2, Lamp2, Laptm4a, Ldhb, LOC100044627, LOC100048552, LOC100503055, LOC100504949,
LOC100504952, LOC630855, Lrp2, Lyplal1, Manf, Med28, Mep1b, Micos13, Mrps6, Mt1, Psap, Ndrg1, Ndufa13, Nme2, Nop10, Npy, Nudt4, Nus1, Oaz1-ps, Pck1, Pdia3, Pdzk1ip1, Pepd, Ggt1, Pgk1,
Polr2k, Ppia, Prdx5, RAB1, Rnase4, Rpl13, Rpl13a, Rpl15, Rpl17, Rpl17-ps10, Rpl18a, Rpl21, Rpl22l1, Rpl23a, Rpl28, Rpl34, Rpl36al, Rpl37a, Rpl4, Rpl41, Rpl6, Rpl8, Rpl9, Rplp1, Rps14,
Rps15, Rps15a, Rps17, Rps21, Rps23, Rps27rt, Rps3, Rps3a1, Rps5, Rps7, S100g, Sar1b, Selenof, Sephs2, Serpinh1, Sgk1, Spp1, Slc17a1, Slc17a3, Slc22a19, Slc22a7, Slc3a1, Slc5a2, Slc5a3, Slc6a20b,
Slc7a12, Smpdl3a, Snrpd2, Acat2, Spink1, Srsf5, St13, Sult1d1, Swi5, Me1, Tcn2, Tmed9, Tmem176b, Tmem256, Tmx1, Tomm20, Ttr, Ubb-ps, Uba52, Ugt2b38, Ugt3a2, Uqcr10, Vdac1, Wfdc15b
